Gene set: GSE183176_0_v_2_glutamine_mouse
Species: Mus musculus (genes given as human orthologs)
Database: Harmonizome dataset RummaGEO Drug Perturbation Signatures
Description: wt il4 strain c57bl/6 peritoneal cavity macrophages condition vs ko il4 strain c57bl/6 peritoneal cavity macrophages condition gls1 (RummaGEO, )
Study: GSE183176
Link: https://rummageo.com/term-search?q=GSE183176
Set type: drug perturbation
Association: gene-drug perturbation associations by differential expression of gene following drug perturbation
Measurement: gene expression by RNA-seq

Increased expression (9):
CACNB4, DCDC2B, EDNRA, FBXO32, GAL3ST4, IGF1, IMPACT, MMP11, PPFIBP1

Decreased expression (7):
- CCND1 (cyclin D1)
- CRISPLD2 (cysteine rich secretory protein LCCL domain containing 2)
- FKBP5 (FKBP prolyl isomerase 5)
- GLS (glutaminase)
- RCN3 (reticulocalbin 3)
- S100A9 (S100 calcium binding protein A9)
- ZNF575 (zinc finger protein 575)
